Organism: Homo sapiens
Source: Enrichr library HDSigDB Human 2021
Set type: gene signatures collected for Huntington's disease research
Resource: https://www.hdinhd.org/

Genes (1156):
AASDHPPT, ABCA1, ABCD3, ABCE1, ABI1, ACADM, ACADSB, ACAP2, ACBD3, ACBD5, ACSL3, ACTA2, ACTR2, ACTR3, ADAM10, ADAM9, ADAMTS5, ADD3, ADGRL2, AFF4, AGGF1, AGL, AGO4, AGPS, AHCTF1,
AHR, AIMP1, AKAP10, AKAP11, AKAP9, ALCAM, ALDH1L2, ALG13, ANAPC10, ANGPT1, ANKRD13C, ANKRD26, ANKRD28, ANTXR2, ANXA1, AOX1, AP1S2, AP5M1, APAF1, APC, API5, APOL6, APPBP2, ARAP2, ARFGEF1,
ARHGAP12, ARHGAP29, ARHGAP5, ARHGDIB, ARHGEF10, ARHGEF12, ARHGEF7, ARID2, ARID4A, ARID5B, ARL1, ARMC8, ARMCX4, ASF1A, ASPH, ATAD2B, ATF1, ATF2, ATF6, ATF7IP, ATG12, ATG2B, ATG5, ATL2, ATM,
ATP11B, ATP5F1C, ATP6V1C1, ATP7A, ATXN3, ATXN7, AVL9, AZIN1, B3GALNT2, BACH1, BAZ2B, BBX, BCAP29, BCAS2, BCL11A, BCLAF1, BEND6, BIRC2, BIRC8, BIVM, BLZF1, BMI1, BMPR1A, BPTF, BRAF,
BRWD1, BTBD8, BTG1, BZW1, CALCOCO2, CALD1, CAND1, CAPN7, CAPRIN2, CAPZA1, CAPZA2, CARF, CARMN, CASP8AP2, CAST, CAV2, CBFA2T2, CBLB, CBR4, CBX3, CCDC14, CCDC66, CCDC82, CCDC88A, CCDC90B,
CCDC91, CCNB2, CCNC, CCNL1, CCNT2, CCP110, CCSAP, CCSER2, CD2AP, CD302, CD46, CDC40, CDC42BPA, CDC42SE2, CDK13, CDK6, CEBPZ, CENPC, CENPE, CEP112, CEP120, CEP128, CEP135, CEP162, CEP170,
CEP290, CEP295, CEP350, CEP43, CEP57, CEP57L1, CEP70, CEPT1, CFAP69, CFAP97, CGGBP1, CHD1, CHD2, CHIC1, CHM, CHML, CHMP2B, CHPT1, CHURC1-FNTB, CILK1, CIRBP, CLCN3, CLDND1, CLINT1, CLIP1,
CLK4, CLN5, CLOCK, CMAHP, CMPK1, CMTM6, CNOT4, CNOT7, CNST, CNTLN, COCH, COG3, COL1A2, COL3A1, COMMD3-BMI1, COPB1, COPS2, COPS8, CPLANE1, CPNE3, CPSF6, CREB1, CREBRF, CREBZF, CRK,
CROT, CRYZL1, CSAD, CSDE1, CSE1L, CSNK1A1, CSPP1, CTAGE1, CTAGE15, CTAGE4, CTAGE6, CTAGE8, CTAGE9, CTDSPL2, CTNNAL1, CTNNB1, CTR9, CTSO, CUL2, CUL3, CUL4A, CUL4B, CUL5, CWC27, CWF19L2,
CYP1B1, DAB2, DARS1, DBT, DCAF8, DDR2, DDX18, DDX21, DDX3X, DDX3Y, DDX46, DDX50, DDX52, DDX6, DEK, DENND10, DENND10P1, DENND1B, DENND4A, DENND4C, DHX36, DIAPH2, DICER1, DIO2, DIPK1A,
DKK3, DLG1, DMTF1, DMXL1, DNAAF11, DNAI4, DNAJA1, DNAJB4, DNAJC13, DNAJC2, DNAJC24, DNAJC3, DNM1L, DNTTIP2, DOCK5, DOP1A, DPYD, DST, DTWD1, DYNC1LI2, DYNC2H1, DYNC2LI1, DYNLT2, DYNLT3, DYRK2,
DZIP3, ECM2, EDN1, EDRF1, EEA1, EHHADH, EIF1AX, EIF1AY, EIF2S1, EIF3A, EIF3J, EIF4A2, EIF4G3, EIF5, EIF5B, ELF2, ELK4, ELMOD2, ELOVL6, EMC2, EML4, EMSY, ENAH, EPB41, EPG5,
EPM2AIP1, EPRS1, EPS8, ERCC5, ERCC6, EXT1, FAM120A, FAM13A, FAM161A, FAM3C, FAM76B, FAM8A1, FAN1, FANCM, FAR1, FAS, FASTKD2, FBXO11, FBXO28, FBXO7, FBXO9, FBXW12, FBXW2, FCHO2, FER,
FEZ2, FGD6, FGF1, FGF2, FGF7, FGFR1OP2, FHIP2A, FHL1, FILIP1L, FKBP5, FKTN, FMR1, FN1, FNDC3A, FNDC3B, FNTB, FOXN2, FOXP1, FPGT, FRMD4A, FRYL, FTX, FUBP1, FUS, FXR1,
FZD6, GAB1, GBP1, GBP2, GBP3, GCA, GCC2, GCNT1, GFPT1, GGNBP2, GGPS1, GIN1, GK5, GLIPR1, GLRB, GLS, GMFB, GNA13, GNAI3, GNAQ, GOLGA4, GOLGB1, GOLIM4, GOLM2, GPATCH11,
GPATCH2, GPBP1L1, GRIA3, GSPT1, GTF2A1, GTF2H1, GTF3A, GTF3C3, HAT1, HBP1, HDAC2, HDX, HEATR5B, HECTD1, HECTD2, HELQ, HELZ, HERC4, HIBCH, HIPK3, HLTF, HMGB1, HMGCR, HNMT, HNRNPA1,
HNRNPA1L2, HNRNPA1L3, HNRNPA2B1, HNRNPA3, HNRNPD, HNRNPDL, HNRNPH2, HNRNPH3, HNRNPLL, HNRNPU, HOOK3, HPF1, HS2ST1, HSDL2, HSP90B1, HSP90B2P, HSPA4L, HSPH1, HTR2A, ICA1L, IDE, IDS, IFNAR1, IFT80, IFT88,
IGF2BP3, IKZF2, IL6ST, IMPA1, INPP5F, INTS10, INTS6, IPO7, IQGAP1, IRAK3, IREB2, ITFG1, ITGAV, ITGB8, ITGBL1, ITPR2, ITPRID2, ITSN1, JAK2, JHY, JPX, JRKL, KANSL1L, KAT2B, KAT6A,
KAT6B, KATNBL1, KBTBD7, KDM1A, KDM1B, KDM4C, KDM5A, KDM6A, KIDINS220, KIF2A, KIF3B, KIF5B, KIN, KITLG, KLF12, KLHDC1, KLHL24, KLHL8, KMT2C, KNTC1, KPNA4, KRIT1, KRR1, KTN1, L3MBTL1,
LACC1, LANCL1, LARP1B, LARP4, LEPR, LEPROT, LIFR, LIG4, LINS1, LMAN1, LNPEP, LPGAT1, LPP, LRCH3, LRIG2, LRP6, LRPPRC, LRRC40, LRRFIP1, LUC7L3, LUM, LYST, MACROH2A1, MAGI1, MALAT1,
MALT1, MAN1A1, MAN1A2, MAN2A1, MANEA, MAP3K13, MAP3K2, MAP3K20, MAP3K7, MAP4K4, MAP4K5, MAPK6, MARCHF6, MARCHF7, MARK3, MARS1, MATR3, MBNL1, MBNL2, MBTD1, MCPH1, MDH1, MDM2, ME1, MED13,
MED14, MED6, MEF2A, MEG3, MEIS1, METTL15, METTL15P1, MFAP3, MFN1, MGA, MIA2, MIA3, MIB1, MID1, MIER1, MIER3, MIOS, MIPOL1, MIS18BP1, MKLN1, MKNK1, MLH3, MLLT10, MLLT3, MMUT,
MOB1A, MOB4, MORF4L2, MPC2, MPDZ, MPHOSPH9, MRE11, MRPL19, MRPS14, MSH3, MSRB3, MTDH, MTERF1, MTF2, MTHFS, MTIF2, MTM1, MTMR9, MTR, MTREX, MYCBP2, MYNN, MYO5A, MYO6, MYOF,
MYSM1, N4BP1, N4BP2L2, NAA15, NAA16, NACA, NAP1L1, NAPB, NAV2, NAV3, NBEAL1, NBN, NCKAP1, NCOA2, NCOA7, NDUFA5, NDUFB8, NEDD1, NEGR1, NEK1, NEMF, NEXN, NF1, NFAT5, NFE2L2,
NIPA1, NIPBL, NIPSNAP2, NKTR, NLGN1, NLGN4X, NLGN4Y, NMRK1, NOL3, NPHP3, NR2C1, NR3C1, NRG1, NRIP1, NSMAF, NSUN3, NUB1, NUCB2, NUDT12, NUMB, NUP58, OGA, OGT, OPTN, ORC4,
OSGIN2, OXTR, PABPN1, PAFAH1B1, PAIP2, PAK2, PALLD, PALM2AKAP2, PAPOLG, PAPPA, PAQR3, PARVA, PAWR, PAXBP1, PBX3, PCF11, PCM1, PCNP, PCNX4, PCYOX1, PDCD4, PDCD6, PDCL, PDE4DIP, PDHX,
PDK4, PDLIM5, PDLIM7, PDS5B, PELO, PEX1, PEX13, PGM2L1, PHACTR2, PHC3, PHF14, PHF20L1, PHF21A, PHIP, PHKB, PHTF1, PHTF2, PI4K2B, PIAS2, PICALM, PIGK, PIK3C2A, PIK3C3, PIK3CA, PIK3R3,
PIKFYVE, PJA2, PLAG1, PLCB4, PLEKHA8, PLEKHA8P1, PLEKHM3, PLOD2, PMS1, PNN, POLK, PON2, POT1, POU2F1, PPID, PPIP5K2, PPM1A, PPP1CB, PPP1R12A, PPP1R2, PPP1R2B, PPP1R2P1, PPP2R3A, PPP2R3C, PPP2R5C,
PPP2R5E, PPP3CA, PPP4R3B, PRDM5, PRKAA1, PRKAA2, PRKAB2, PRKACB, PRKAR1A, PRKD3, PRKG1, PRKX, PRKY, PRP4K, PRRG1, PRSS23, PRUNE2, PSD3, PSIP1, PSMB7, PSMC2, PSMC6, PSMD1, PSMD12, PTBP2,
PTBP3, PTEN, PTGER3, PTK2, PTPN11, PTPN12, PTPN13, PTPN4, PTPRG, PTPRK, PTPRO, PUM2, PUM3, PURA, QKI, RAB11FIP2, RAB21, RAB3GAP2, RABEP1, RABGAP1, RABGAP1L, RAD17, RAD21, RAF1, RALGAPA1,
RALGAPA2, RANBP2, RAPGEF6, RASA1, RASA2, RB1, RB1CC1, RBAK, RBBP6, RBBP8, RBM15, RBM25, RBM33, RBM39, RBM6, RBMS1, RBMS3, RBMX, RBPJ, RDX, RECQL, REL, REST, REV3L, RFC1,
RHOQ, RICTOR, RIDA, RIOX2, RMDN2, RNF13, RNF141, RNF170, RNF6, RNGTT, RNMT, RO60, ROCK2, ROR1, RORA, RP2, RPAP3, RPRD1A, RPS24, RPS6KA3, RPS6KB1, RSRC1, RSRC2, RSU1, RTCA,
RTN4, RUFY2, RUFY3, RUNX1T1, RXYLT1, RYBP, SACM1L, SAR1B, SATB1, SBF2, SCAF11, SCAMP1, SCLT1, SCP2, SCRN3, SDCCAG8, SEC24B, SEC24D, SEC31A, SEC62, SEC63, SEL1L, SELENOI, SENP6, SEPSECS,
SEPTIN11, SEPTIN2, SEPTIN7, SETDB2, SETX, SF3B1, SFPQ, SGCB, SH3BGRL, SH3D19, SH3YL1, SHOC2, SIKE1, SLC10A7, SLC12A2, SLC22A3, SLC25A27, SLC25A36, SLC25A40, SLC26A2, SLC2A13, SLC30A9, SLC33A1, SLC35A1, SLC35A3,
SLC39A6, SLC4A7, SLC5A3, SLC7A11, SLC8A1, SLF1, SLF2, SLK, SMAD1, SMAD4, SMAD5, SMARCA1, SMARCA5, SMC2, SMC3, SMC4, SMCHD1, SMIM13, SMURF2, SNAPC1, SNAPC3, SNRNP48, SNRPN, SNURF, SNX1,
SNX13, SNX2, SNX4, SOCS4, SOCS5, SOCS6, SOS1, SOX6, SP100, SP4, SPAG9, SPAST, SPG11, SPOCD1, SPOP, SPTLC2, SREK1, SREK1IP1, SRGAP2, SRP72, SRPK2, SRSF1, SRSF10, SRSF11, SRSF3,
SRSF4, SRSF5, SRSF7, SS18, SSB, SSBP1, SSPN, SSX2IP, STAG1, STAG2, STAM2, STAT1, STAU2, STC2, STK17B, STK3, STK38, STRN, STRN3, STX7, STXBP3, STXBP4, SUCLA2, SUCO, SUZ12,
SYCP2, SYDE2, SYNJ1, SYNJ2, TAB3, TACC1, TAF1A, TAF2, TAF5, TANK, TARDBP, TARS1, TASOR2, TAX1BP1, TBC1D12, TBC1D31, TBC1D32, TBC1D8B, TBK1, TCAF1, TCAIM, TCEA1, TCERG1, TCF4, TDP2,
TDRD3, TEAD1, TENT2, TERF1, TET2, TEX9, TGDS, TGIF1, THOC1, THRB, THUMPD1, THUMPD3-AS1, TIA1, TLK1, TMED5, TMEM135, TMEM267, TMEM67, TMTC3, TMX3, TMX4, TNPO1, TNRC6A, TNRC6B, TOM1L1,
TOPBP1, TOPORS, TPP2, TPR, TRA2A, TRAF5, TRAPPC13, TRAPPC8, TRDMT1, TRIM13, TRIM2, TRIM23, TRIM52, TRIQK, TRNT1, TRPC1, TSC22D2, TSLIG3B, TSNAX, TTBK2, TTC3, TTC9C, TTF1, TTLL5, TWF1,
TXLNG, TXNDC9, TXNIP, TXNL1, UACA, UBA6, UBE2D3, UBE2W, UBL3, UBR2, UBR5, UBXN4, UCHL3, UEVLD, UGCG, UGGT2, UGP2, UPF2, UPF3A, UQCRC2, USF3, USO1, USP1, USP14, USP25,
USP34, USP46, USP8, USP9X, USP9Y, USPL1, UTP14A, UTP14C, UTY, VAMP4, VAMP7, VBP1, VCAN, VCPIP1, VEZT, VIM, VMP1, VPS13B, VPS26A, VPS35, VPS41, VPS50, VPS8, VRK2, WAPL,
WASL, WBP4, WDHD1, WDR19, WDR47, WRN, WSB1, WWC2, WWTR1, XAF1, XIAP, XRCC4, XRN1, YAF2, YES1, YLPM1, YME1L1, YTHDC2, YTHDF3, ZBTB1, ZBTB11, ZBTB20, ZBTB26, ZBTB35, ZBTB38,
ZBTB44, ZBTB6, ZC2HC1A, ZC3H11A, ZC3H11B, ZC3H14, ZC3H15, ZCCHC10, ZCCHC7, ZDHHC2, ZEB2, ZFC3H1, ZFP2, ZFP37, ZFP82, ZFR, ZFX, ZFYVE16, ZKSCAN1, ZKSCAN7, ZMAT3, ZMYM2, ZMYM4, ZMYM5, ZMYM6,
ZMYND8, ZNF117, ZNF12, ZNF124, ZNF136, ZNF146, ZNF148, ZNF189, ZNF207, ZNF24, ZNF248, ZNF260, ZNF277, ZNF280D, ZNF286A, ZNF286B, ZNF292, ZNF354A, ZNF382, ZNF45, ZNF451, ZNF486, ZNF490, ZNF493, ZNF506,
ZNF507, ZNF518A, ZNF569, ZNF585A, ZNF585B, ZNF595, ZNF600, ZNF605, ZNF638, ZNF644, ZNF652, ZNF655, ZNF664, ZNF667, ZNF670, ZNF679, ZNF708, ZNF709, ZNF711, ZNF716, ZNF718, ZNF722, ZNF726, ZNF728, ZNF732,
ZNF735, ZNF791, ZNF852, ZNF880, ZNF90, ZSCAN30

Gene set: Genes Up-Regulated In HD Markers In Human Fibroblasts GSE45516
Study: GSE45516
